Pik3Ca-Wt H1047R Primary Fibroblasts GSE135046 1
Mus musculus, Enrichr library RNAseq Automatic GEO Signatures Mouse

Study: GSE135046
Set type: genes differentially expressed between conditions of a GEO RNA-seq study

Up-regulated or higher (250):
Cryz Pin1 Aldoa Arl14ep Smim26 Camk1d Zfp277 Zfp930 Tmem135 Gm4724 Kcnip3 Mrpl58 Pik3r3 Nme6 Armcx2 Cdk5rap1 Ca6 Gemin2 Srl Blmh Exog Pdk1 Arsj Xrcc6 Zfp984
Fmnl2 Slc30a4 Pgk1 Cd59b Zfp68 Dap3 Slc25a33 Scfd1 Pno1 Prokr1 Naa10 Prpsap2 Vcan Dnmt3l Mrps35 Hmox2 Eml4 Ufsp2 Acsl1 Capn6 Idh2 Cebpg Nav3 Scd1 Prl2c2
Stc2 Gm10259 Gas2 Bnip3 Adarb2 Pak1 Ero1a Selenoh Nell1 Hsd17b10 Alg6 Gm14305 Mrpl40 Mrps22 Pus10 Emb Dpt Hmgcs1 Cth Tsfm Ssr1 Mrpl32 Idi1-ps1 Slc25a12 Eno1
Steap1 Clns1a Cyp51 Bnc2 Ifi211 Gcat Tgfbr3 Ccne1 Psph Tpi1 Clybl Rassf8 Aldh1l2 Gm5518 Zbtb18 Dhodh Crabp2 Edil3 Lap3 Mlh1 Elovl5 Cdc123 Ldha Fads2 Arrdc3
Dnajc15 Pi15 Acat2 Enpp1 Abi2 Higd1a Slc16a1 Bmal1 Srxn1 Cep78 Commd1 Prelid2 Atp5mc1 Cdk2ap1 Agtr2 Dsel Prdx3 Hspa9 Acsl3 Oard1 Hmbs P4ha1 Tigd2 Psmc2 Mapk6
Xpo4 Farsb Nampt Tcea1 Chchd6 Thumpd3 Pde7a Mthfd1l Prl2c3 Gli1 Fdps Akr1b8 Fkbp5 Nek1 Elp4 Grhpr Erlin1 Utp14b Uchl3 Gm10171 Rars2 Itgb8 Hlf Tmem256 Mrpl13
Nt5dc2 Nqo2 Bzw2 Gphn Dpy30 Lpar1 Serp1 Acat1 Nnmt Cmah Sfxn5 Fmr1 Aldh18a1 Tasp1 Myo1b Adi1 Pfkl Hadh Macroh2a2 Bin1 Rcor2 Slc7a11 Psmg4 Hectd2 Dnm1
Ndufaf5 Rgma Spcs2 Emc2 Aldh9a1 Sumf2 Pmvk Snx6 Spryd7 Ostc Dut Zfp946 Mettl9 Ak4 Macc1 Cd47 Nt5dc1 Nudt4 Hspa5 Ets2 Rad51c Gdf11 Eif2b4 Psma5 Serpinb1a
Vdac3 Gars1 Pfkfb3 Hax1 Pdcd2 Orc3 Adgrg6 Echs1 Coq3 Arhgap20 Ermp1 Stard4 Eprs1 Egln3 Insig1 Alg2 Psat1 Gpsm2 Clmp Lyplal1 Ddit4 Isoc1 Hmgcr Eif2b3 Tspan11
Cd34 Asph Scd2 Phf10 Kif21b Orc5 Fads1 Pgam1 Fam162a Pde3b Gtf3a Adsl Grb14 Bcat1 Zfp958 Hif1a Apip Mab21l1 Septin6 Gpt2 Vcpkmt Sprr1a Pnrc2 Clcn3 Psmg1

Down-regulated or lower (250):
Susd2, Maff, Dusp6, Rasgrp1, Fam177a2, Ripor2, Chd5, Bcar1, Sema6c, Sap18b, Efnb1, Ereg, Klf5, Wwc2, Gucy1b1, Dlx2, Rasa4, Ikzf2, Fstl3, Slc44a2, Camk2n1, Kcnab1, Ebf4, Kdr, Tgfb3,
Myh9, F2r, Prr5l, Specc1, Pakap, Rasgrp3, Samhd1, Lims2, Smad6, Nox4, Actn4, Zfp704, Hsd17b11, Pim1, Papss2, Snx30, Lats2, Sorbs1, Tead3, Pcsk6, Rb1cc1, Niban2, Npnt, Cttnbp2nl, Plpp1,
Mafk, Snx18, Nav2, Me3, Prl3a1, Adamts18, Itga8, Sdc3, Zfp579, Uchl1, Abl1, Adamts12, F3, Lyn, St3gal6, Sap18, Lmod1, Picalm, Limk2, C1qtnf3, Igf1r, Pml, Fbxo32, Loxl3, Amot,
Adamts5, Cntf, Phldb1, Lgals9, Aif1l, Llgl2, Ntf3, Grin3a, Fhl2, LHFP, Maob, Acta2, Izumo4, Arhgef28, Ghr, Ccn2, Adra1b, Mtss1, Fhl1, Heca, Tcp11l2, Ppme1, Irak2, Jag1, Ubald2,
Tmeff2, Pitpnc1, P4ha3, Bcl2l1, Fst, H3c2, Fzd7, Limch1, Plcxd2, Hey2, Akap12, Pik3ca, Rnf128, Lama5, Amotl2, Ccdc9b, Crim1, Vnn1, Ddah1, Bsdc1, Siglecg, Cited2, Gpr39, Abhd4, Flnb,
Kdm5a, Ypel3, Zswim6, Tshz2, Igfbp7, Mical2, Pde4a, Rras2, Smad9, Ddr1, Srf, Prnp, Tec, Ubald1, Col8a1, Tcaf2, Jup, Mtus1, Wipi1, Cpa6, Smad7, Ptprz1, Col4a5, Gpc4, Thbs1,
Slc6a6, Cflar, Gabarapl1, Cald1, Gabrb1, Garre1, Kdsr, Sorbs2, Adipor1, Dcaf12l1, Ccpg1, Msx2, Tspan2, Ctsc, Rnf44, Cd207, Gse1, Prss23, Gm17132, Myh11, Dusp1, Id4, Jph2, Pawr, Cryab,
Nuak1, Rcan2, 2900026A02Rik, Pxdc1, Ston1, Nipal4, Gvin1, Pim3, Parm1, Dusp4, Kcnf1, Syde2, Arid5b, Ica1l, Rps6ka5, Id3, Plekhm3, Wdr45, Myo1c, Snca, Lrrc4c, Mcam, Cadm1, Slc12a6, Maml2,
Map4k3, Inhba, Hspb1, Rras, Irs2, Ctnnd1, Cxcr4, Klf9, Rusc2, Fez2, Fgd3, Nherf2, Csrnp1, Vgll3, Sfxn3, Nebl, Actn1, Parva, Skil, Dlc1, Whrn, Lrrk1, Calcoco1, Als2cl, Id1,
Phldb2, Pdk4, Tnk2, Rgs4, Unc5b, U90926, Atoh8, Ptprq, Dusp5, Klhl26, Crebrf, Bach2, Cnn1, Sun2, Sfn, Skap1, Edn1, Ccn1, Pgf, Shank2, Spon1, Filip1l, Nbl1, Gab2, Tns1
